Nfe2l2 KO mouse GSE18344 sample 1258
Mus musculus, Enrichr library Gene Perturbations from GEO

Study: GSE18344
Set type: genes differentially expressed after knockdown, knockout, mutation or overexpression of the named gene
Resource: http://www.ncbi.nlm.nih.gov/geo/

Up-regulated or higher (147):
- C920006O11Rik (RIKEN cDNA C920006O11 gene)
- LOC433053 (Ig lambda1 chain c region)
- Mrpl55 (mitochondrial ribosomal protein L55)
- Tcap (titin-cap)
- 9430047G12Rik (RIKEN cDNA 9430047G12 gene)
- Clec5a (C-type lectin domain family 5, member a)
- Csprs (component of Sp100-rs)
- BC018473 (cDNA sequence BC018473)
- Rbm45 (RNA binding motif protein 45)
- Ly6i (lymphocyte antigen 6 family member I)
- Frem1 (Fras1 related extracellular matrix protein 1)
- Zfp324 (zinc finger protein 324)
- Zfp979 (zinc finger protein 979)
- Zfp974 (zinc finger protein 974)
- Timp1 (tissue inhibitor of metalloproteinase 1)
- Myoz2 (myozenin 2)
- AI451250 (expressed sequence AI451250)
- Gm11783 (predicted gene 11783)
- Ccl12 (C-C motif chemokine ligand 12)
- Dcun1d4 (defective in cullin neddylation 1 domain containing 4)
- AI225934 (expressed sequence AI225934)
- Ly6d (lymphocyte antigen 6 family member D)
- Isg15 (ISG15 ubiquitin-like modifier)
- Tax1bp1 (Tax1 (human T cell leukemia virus type I) binding protein 1)
- LOC100505067
- 4930588G05Rik (RIKEN cDNA 4930588G05 gene)
- Myo1h (myosin 1H)
- 2610507I01Rik (RIKEN cDNA 2610507I01 gene)
- Il12a (interleukin 12a)
- Tex26 (testis expressed 26)
- Pttg1ip (pituitary tumor-transforming 1 interacting protein)
- Trim12c (tripartite motif-containing 12C)
- 2700079J08Rik (RIKEN cDNA 2700079J08 gene)
- Mid2 (midline 2)
- Trim68 (tripartite motif-containing 68)
- 6720475J19Rik (RIKEN cDNA 6720475J19 gene)
- E030016H06Rik (RIKEN cDNA E030016H06 gene)
- AU015263 (expressed sequence AU015263)
- LOC100505062
- Lum (lumican)
- Grp (gastrin releasing peptide)
- Saa3 (serum amyloid A 3)
- Gja5 (gap junction protein, alpha 5)
- Gan (giant axonal neuropathy)
- Ptger2 (prostaglandin E receptor 2 (subtype EP2))
- Birc5 (baculoviral IAP repeat-containing 5)
- LOC100503923 (proteinase-activated receptor 1-like)
- Iglv1 (immunoglobulin lambda variable 1)
- Spdyaos (speedy/RINGO cell cycle regulator family member A, opposite strand)
- Dhrs7c (dehydrogenase/reductase 7C)
- Cysltr1 (cysteinyl leukotriene receptor 1)
- D330040H18Rik (RIKEN cDNA D330040H18 gene)
- 8030447M02Rik (RIKEN cDNA 8030447M02 gene)
- Itgbl1 (integrin, beta-like 1)
- Itgb8 (integrin beta 8)
- Spata7 (spermatogenesis associated 7)
- Itga2 (integrin alpha 2)
- Igkv12-46 (immunoglobulin kappa variable 12-46)
- A630026N12Rik (RIKEN cDNA A630026N12 gene)
- Sfxn4 (sideroflexin 4)
- Slc26a4 (solute carrier family 26, member 4)
- St8sia4 (ST8 alpha-N-acetyl-neuraminide alpha-2,8-sialyltransferase 4)
- Kbtbd4 (kelch repeat and BTB (POZ) domain containing 4)
- LOC100047957
- Veph1 (ventricular zone expressed PH domain-containing 1)
- Cd40 (CD40 antigen)
- Sdc4 (syndecan 4)
- D9Ertd256e (DNA segment, Chr 9, ERATO Doi 256, expressed)
- D9Ertd292e (DNA segment, Chr 9, ERATO Doi 292, expressed)
- GM19270
- Gmfg (glia maturation factor, gamma)
- Cped1 (cadherin-like and PC-esterase domain containing 1)
- LOC497255
- Tnfsf13os (tumor necrosis factor (ligand) superfamily, member 13, opposite strand)
- Mpp4 (membrane protein, palmitoylated 4 (MAGUK p55 subfamily member 4))
- Ang3 (angiogenin, ribonuclease A family, member 3)
- Adm (adrenomedullin)
- Cxcl13 (C-X-C motif chemokine ligand 13)
- Commd9 (COMM domain containing 9)
- D930050J11
- BB163080 (expressed sequence BB163080)
- Zng1 (Zn regulated GTPase metalloprotein activator 1)
- Tfpi2 (tissue factor pathway inhibitor 2)
- D030002E05Rik (RIKEN cDNA D030002E05 gene)
- Ccl22 (C-C motif chemokine ligand 22)
- AU016916
- Mettl18 (methyltransferase like 18)
- Gm7536 (predicted gene 7536)
- Adh7 (alcohol dehydrogenase 7 (class IV), mu or sigma polypeptide)
- Tmsb15l (thymosin beta 15b like)
- Vnn1 (vanin 1)
- Gpr34 (G protein-coupled receptor 34)
- Ndel1 (nudE neurodevelopment protein 1 like 1)
- Dmkn (dermokine)
- Fam199x (family with sequence similarity 199, X-linked)
- 1300002E11Rik (RIKEN cDNA 1300002E11 gene)
- Tnfsf9 (tumor necrosis factor (ligand) superfamily, member 9)
- Gm7592 (predicted gene 7592)
- 4930518I15Rik (RIKEN cDNA 4930518I15 gene)
- Slurp1 (secreted Ly6/Plaur domain containing 1)
- Wdr5b (WD repeat domain 5B)
- Pgap2 (post-GPI attachment to proteins 2)
- Prcd (photoreceptor disc component)
- Cst8 (cystatin 8 (cystatin-related epididymal spermatogenic))
- H2ac18 (H2A clustered histone 18)
- LOC100505161
- Prkg2 (protein kinase, cGMP-dependent, type II)
- Ccr6 (C-C motif chemokine receptor 6)
- Zfp954 (zinc finger protein 954)
- Serpina3c (serine (or cysteine) peptidase inhibitor, clade A, member 3C)
- H60a (histocompatibility 60a)
- Tlr1 (toll-like receptor 1)
- 4833428M15Rik (RIKEN cDNA 4833428M15 gene)
- Snord47 (small nucleolar RNA, C/D box 47)
- D9Wsu90e (DNA segment, Chr 9, Wayne State University 90, expressed)
- Csrp3 (cysteine and glycine-rich protein 3)
- Adamts20 (ADAM metallopeptidase with thrombospondin type 1 motif 20)
- Nthl1 (nth (endonuclease III)-like 1 (E.coli))
- Tecrl (trans-2,3-enoyl-CoA reductase-like)
- Tnnc1 (troponin C, cardiac/slow skeletal)
- Iqschfp (Iqcj and Schip1 fusion protein)
- G530011O06Rik (RIKEN cDNA G530011O06 gene)
- Zfp953 (zinc finger protein 953)
- Exosc3 (exosome component 3)
- H2bc18 (H2B clustered histone 18)
- Pln (phospholamban)
- Rnd3 (Rho family GTPase 3)
- Tdg (thymine DNA glycosylase)
- Hpgd (hydroxyprostaglandin dehydrogenase 15 (NAD))
- 9530053H05Rik (RIKEN cDNA 9530053H05 gene)
- Ptgir (prostaglandin I receptor (IP))
- Tff2 (trefoil factor 2 (spasmolytic protein 1))
- 6030451C04Rik (RIKEN cDNA 6030451C04 gene)
- 1110059E24Rik (RIKEN cDNA 1110059E24 gene)
- Gm19990 (predicted gene, 19990)
- Srl (sarcalumenin)
- H4c3 (H4 clustered histone 3)
- Zfp874b (zinc finger protein 874b)
- Gm12264 (predicted gene 12264)
- H2bc13 (H2B clustered histone 13)
- Trav9d-3 (T cell receptor alpha variable 9D-3)
- 5830427D02RIK
- Ccl17 (C-C motif chemokine ligand 17)
- Cd8b1 (CD8 subunit beta 1)
- 1810014B01Rik (RIKEN cDNA 1810014B01 gene)
- Trmt5 (TRM5 tRNA methyltransferase 5)
- Ch25h (cholesterol 25-hydroxylase)

Down-regulated or lower (453):
1810019D21Rik, 9630019E01Rik, A130088B03Rik, Abca2, Abcd1, Abhd17a, Acads, Ace, Acox2, Acsf2, Actn1, Adamtsl4, Adamtsl5, Adgrg1, Adgrl1, Adora1, Agap3, Agpat2, AI413759, Alas2, Anpep, Anxa11, Aoc3, Aox1, Aox3,
Ap2a1, Apol11b, Arhgap10, Arhgap33, Arhgdia, Arhgef1, Arl8a, Atg9a, Atoh8, Atp1b2, Atp6v0a1, Atxn2l, Bag6, Baiap2l1, Batf2, BB144871, Bbc3, Bcam, Bcat2, Bcr, Blvrb, Borcs6, Bpifb1, Cacnb3, Cadm4,
Calcoco1, Capn1, Capn5, Card10, Carm1, Cc2d1a, Ccdc92, Ccl5, Cd200r4, Cd300lg, Cd79a, Cd99, Cdc42ep1, Cdc42ep4, Cdh5, Cebpa, Cebpb, Cep250, Ces1e, Ces1f, Ces1g, Chd3, Chpf, Cic, Cidea,
Cidec, Cimip5, Cited2, Clec4n, Clip2, Cln6, Cnot12, Col15a1, Coro2b, Coro6, Cox4i2, Cpox, Cpt1b, Creld1, Csf2ra, Csf2rb2, Ctdnep1, Ctdsp1, Ctif, Ctxn1, Cuedc1, Cwc22, Cyp2a5, D11Ertd717e, Ddx19a,
Dedd2, Def6, Dennd1a, Dgat2, Dmpk, Dot1l, Dtx3, E330020D12Rik, Ear1, Efhd1, Lbp, Ehmt2, Eif4ebp2, Elf5, Eln, Eno2, Nbl1, Ephb4, Epn1, Epop, Extl3, Fam110a, Fastk, Fbrs, Fbxo31,
Fbxw5, Fiz1, Fkbp8, Flot2, Flt4, Fmnl1, Fmo5, Fndc5, Fntb, Foxj1, Foxp4, Fto, Furin, Gclc, Gdpd2, Git1, Gjb2, Gli1, Gm2590, Gm6756, Gm8096, Gnai2, Gp9, Gpr137, Gpsm3,
Gpx2, Grb2, Grin2c, Grk2, Gse1, Gstm1, Gstm2, Gzmb, H2-Ea, H60c, Hbb-b2, Hlx, Hmg20b, Hmga1b, Homer3, Hook2, Hpn, Hs6st1, Hsf4, Hspb7, Igfbp2, Igfbp4, Ighg1, Igkv6-20, Igsf8,
Il2rb, Inafm1, Ino80b, Irf2, Irf2bp1, Irf7, Islr, Itga2b, Itga3, Itga5, Itgb4, Jak3, Jph2, Jup, Kcnk3, Kctd17, Khsrp, Kifc2, Klf15, Klf2, Klf4, Klhdc8b, Kmt2b, Krt79, Krt80,
Lbh, Leng8, Lfng, Lgals3bp, Lgals4, Lipa, Lipg, Lmod1, LOC100503186, LOC100505027, Lppos, Lrfn4, Lrp10, Lrp5, Ltbp4, Ltbr, Man1b1, Map3k11, Map3k6, Map7d1, Mapkapk2, Mapre3, Marco, Mark2, Mark4,
Mast3, Maz, Med16, Mela, Mex3d, Mical2, Midn, Mief2, Mink1, Mknk2, Mlxipl, Mocs1, Mpp2, Mrtfa, Mtch1, Myo18a, Ncdn, Ncln, Ncor2, Nectin2, Nfe2l2, Nfic, Ngp, Nhsl3, Nkx2-1,
Notch3, Nova2, Nptx1, Nr1d1, Nr4a1, Nrgn, Nt5dc2, Ntf5, Numbl, Nynrin, Ogdh, Orm1, Osgin1, Otop1, P3h3, Pacs1, Padi4, Pak4, Palm, Paqr4, Parvb, Parvg, Pcdh1, Pced1b, Pck1,
Pcx, Pdk2, Pdk4, Penk, Per1, Per2, Pglyrp1, Phgdh, Pianp, Pip5k1c, Pitpnm2, Plekhg5, Plekho2, Plin4, Plk3, Plod3, Plscr3, Pltp, Pmepa1, Polr2a, Rbp7, Ppbp, Ppnr, Ppp1r18, Ppp1r1b,
Ppp1r37, Ppp2r3d, Ppp2r5b, Ppp6r1, Prkag3, Prkar2b, Prr12, Prss22, Prss8, Psmc3ip, Ptms, Ptpn23, Pxk, Pygm, R3hdm2, Ralgds, Rap1gap, Rapgef1, Rara, Rasal3, Rasgef1b, Rasip1, Raver1, Rbck1, Reep6,
Rfng, Rgl3, Rgma, Rhob, Rin3, Ring1, Rnf216, Rnu7, Rps6ka4, Rtl8a, Rusc2, Samd4b, Sap30l, Sbf1, Scaf1, Scly, Scn1b, Scnn1a, Selenon, Sema3f, Septin1, Sf3a2, Sgsm3, Sh2b3, Sh2d3c,
Shank3, Shb, Siglecg, Sipa1, Six5, Ski, Slc25a1, Slc25a23, Slc27a1, Slc35c1, Slc48a1, Slc6a4, Slc7a5, Slc9a1, Smarcc2, Smoc1, Smtn, Snai1, Snca, Sod3, Sorbs3, Sox13, Spen, Spi1, Spock2,
Spta1, Src, Ssh3, Stard10, Steap3, Ston2, Sts, Syde1, Sytl1, Syvn1, Tbc1d13, Tbc1d22b, Tbx2, Tbx21, Tbxas1, Me1, Tead2, Tent5b, Tesk1, Them6, Thy1, Ticam1, Tinagl1, Tle2, Tle5,
Tmcc2, Tmem151a, Tmem45b, Tnn, Tns2, Tnxb, Tomm6, Trarg1, Trim32, Trim47, Trim5, Triobp, Trp53i11, Tsc2, Tst, Ttyh3, Tubb1, Tubb4a, Ubald1, Ubap2, Ube2o, Ubl7, Ubqln4, Ucp1, Ugt1a10,
Ulk1, Unk, Usp2, Vamp2, Vars1, Vasp, Vat1, Vegfb, Vps52, Wbp2, Wdtc1, Xirp1, Zbtb39, Zbtb45, Zbtb7b, Zc3h3, Zfp362, Zfp385a, Zfp395, Zfp423, Zfp513, Zfp57, Zfp579, Zfp652, Zfp653,
Zfpm1, Zmiz2, Sp2
